Gene list: proadifen-2707
Species: Homo sapiens
Database: Harmonizome dataset CMAP Signatures of Differentially Expressed Genes for Small Molecules
Set type: small molecule perturbation
Association: gene-small molecule associations by differential expression of gene following small molecule perturbation
Measurement: gene expression by microarray

Increased expression (99):
- NPTX2 (neuronal pentraxin 2)
- GATA2 (GATA binding protein 2)
- P2RY11 (purinergic receptor P2Y11)
- BTRC (beta-transducin repeat containing E3 ubiquitin protein ligase)
- FGFR1 (fibroblast growth factor receptor 1)
- KDR (kinase insert domain receptor)
- CHRNA6 (cholinergic receptor nicotinic alpha 6 subunit)
- PLA2G2A (phospholipase A2 group IIA)
- HES1 (hes family bHLH transcription factor 1)
- CLCF1 (cardiotrophin like cytokine factor 1)
- CATSPERZ (catsper channel auxiliary subunit zeta)
- PCDH17 (protocadherin 17)
- LRRC31 (leucine rich repeat containing 31)
- MEFV (MEFV innate immunity regulator, pyrin)
- PRR5 (proline rich 5)
- AGXT (alanine--glyoxylate aminotransferase)
- DNMBP (dynamin binding protein)
- COL1A1 (collagen type I alpha 1 chain)
- DLX2 (distal-less homeobox 2)
- CFAP410 (cilia and flagella associated protein 410)
- CYLD (CYLD lysine 63 deubiquitinase)
- UTP14A (UTP14A small subunit processome component)
- EHMT1 (euchromatic histone lysine methyltransferase 1)
- SLC35C1 (solute carrier family 35 member C1)
- CACNA2D1 (calcium voltage-gated channel auxiliary subunit alpha2delta 1)
- ULBP2 (UL16 binding protein 2)
- PTPRF (protein tyrosine phosphatase receptor type F)
- KLK14 (kallikrein related peptidase 14)
- SNRNP70 (small nuclear ribonucleoprotein U1 subunit 70)
- PER3 (period circadian regulator 3)
- ADGRL1 (adhesion G protein-coupled receptor L1)
- DNAH7 (dynein axonemal heavy chain 7)
- PVR (PVR cell adhesion molecule)
- CCN2 (cellular communication network factor 2)
- ME3 (malic enzyme 3)
- ADRB3 (adrenoceptor beta 3)
- CDC14A (cell division cycle 14A)
- CA5B (carbonic anhydrase 5B)
- CEP41 (centrosomal protein 41)
- IGLV1-44 (immunoglobulin lambda variable 1-44)
- DHRS9 (dehydrogenase/reductase 9)
- STAM2 (signal transducing adaptor molecule 2)
- CHRNA3 (cholinergic receptor nicotinic alpha 3 subunit)
- SPTLC2 (serine palmitoyltransferase long chain base subunit 2)
- STK17A (serine/threonine kinase 17a)
- SIRT4 (sirtuin 4)
- H2AC14 (H2A clustered histone 14)
- TIMP3 (TIMP metallopeptidase inhibitor 3)
- ESR1 (estrogen receptor 1)
- CYP3A5 (cytochrome P450 family 3 subfamily A member 5)
- HTR2A (5-hydroxytryptamine receptor 2A)
- HLA-DPA1 (major histocompatibility complex, class II, DP alpha 1)
- RNF208 (ring finger protein 208)
- PPFIBP2 (PPFIB scaffold protein 2)
- CD80 (CD80 molecule)
- PRLH (prolactin releasing hormone)
- SSTR4 (somatostatin receptor 4)
- HPGD (15-hydroxyprostaglandin dehydrogenase)
- KIAA1654
- MMP14 (matrix metallopeptidase 14)
- RIMS2 (regulating synaptic membrane exocytosis 2)
- CLEC3B (C-type lectin domain family 3 member B)
- CREM (cAMP responsive element modulator)
- NF1 (neurofibromin 1)
- ODAD2 (outer dynein arm docking complex subunit 2)
- PLA2G7 (phospholipase A2 group VII)
- MUC1 (mucin 1, cell surface associated)
- FOXA1 (forkhead box A1)
- DHX34 (DExH-box helicase 34)
- KRT17 (keratin 17)
- BIN1 (bridging integrator 1)
- SEMA3C (semaphorin 3C)
- DNASE2 (deoxyribonuclease 2, lysosomal)
- C1QL1 (complement C1q like 1)
- CRYBG2 (crystallin beta-gamma domain containing 2)
- CRAT (carnitine O-acetyltransferase)
- SH2D3A (SH2 domain containing 3A)
- CREB3L1 (cAMP responsive element binding protein 3 like 1)
- FBRS (fibrosin)
- HOXC10 (homeobox C10)
- ABCB4 (ATP binding cassette subfamily B member 4)
- PTCH2 (patched 2)
- NR3C2 (nuclear receptor subfamily 3 group C member 2)
- SSTR5 (somatostatin receptor 5)
- QSER1 (glutamine and serine rich 1)
- CNNM4 (cyclin and CBS domain divalent metal cation transport mediator 4)
- SMIM14 (small integral membrane protein 14)
- SLC6A2 (solute carrier family 6 member 2)
- G0S2 (G0/G1 switch 2)
- PRKCE (protein kinase C epsilon)
- AREG (amphiregulin)
- GGA3 (golgi associated, gamma adaptin ear containing, ARF binding protein 3)
- MYH14 (myosin heavy chain 14)
- KCNAB1 (potassium voltage-gated channel subfamily A regulatory beta subunit 1)
- GPR25 (G protein-coupled receptor 25)
- TSC22D2 (TSC22 domain family member 2)
- KIDINS220 (kinase D interacting substrate 220)
- TGFBR3 (transforming growth factor beta receptor 3)
- ADRA1A (adrenoceptor alpha 1A)

Decreased expression (98):
- ABCA5 (ATP binding cassette subfamily A member 5)
- ACAD10 (acyl-CoA dehydrogenase family member 10)
- ACOX2 (acyl-CoA oxidase 2)
- ADAMTS5 (ADAM metallopeptidase with thrombospondin type 1 motif 5)
- ALDH2 (aldehyde dehydrogenase 2 family member)
- ARL15 (ARF like GTPase 15)
- ARMCX4 (armadillo repeat containing X-linked 4)
- B3GNT1
- BNC2 (basonuclin zinc finger protein 2)
- C14orf93 (chromosome 14 open reading frame 93)
- CCDC85C (coiled-coil domain containing 85C)
- CHRNA9 (cholinergic receptor nicotinic alpha 9 subunit)
- CKB (creatine kinase B)
- COLQ (collagen like tail subunit of asymmetric acetylcholinesterase)
- CRISPLD2 (cysteine rich secretory protein LCCL domain containing 2)
- CRYGC (crystallin gamma C)
- CTSV (cathepsin V)
- DPYS (dihydropyrimidinase)
- DSPP (dentin sialophosphoprotein)
- DZANK1 (double zinc ribbon and ankyrin repeat domains 1)
- ELP6 (elongator acetyltransferase complex subunit 6)
- FAAP24 (FA core complex associated protein 24)
- FGGY (FGGY carbohydrate kinase domain containing)
- FLT4 (fms related receptor tyrosine kinase 4)
- FOXRED2 (FAD dependent oxidoreductase domain containing 2)
- FUT8 (fucosyltransferase 8)
- GSTT1 (glutathione S-transferase theta 1)
- GTF3C5 (general transcription factor IIIC subunit 5)
- H2AC13 (H2A clustered histone 13)
- H2AC17 (H2A clustered histone 17)
- H2AC8 (H2A clustered histone 8)
- H3C2 (H3 clustered histone 2)
- HAAO (3-hydroxyanthranilate 3,4-dioxygenase)
- HLA-DMB (major histocompatibility complex, class II, DM beta)
- HOXC8 (homeobox C8)
- HROB (homologous recombination factor with OB-fold)
- IFT140 (intraflagellar transport 140)
- IFT81 (intraflagellar transport 81)
- INCENP (inner centromere protein)
- ITGB7 (integrin subunit beta 7)
- KANSL1L (KAT8 regulatory NSL complex subunit 1 like)
- KLF3 (KLF transcription factor 3)
- KLHL36 (kelch like family member 36)
- LHFPL6 (LHFPL tetraspan subfamily member 6)
- LHPP (phospholysine phosphohistidine inorganic pyrophosphate phosphatase)
- LY6E (lymphocyte antigen 6 family member E)
- MAB21L1 (mab-21 like 1)
- MAP3K1 (mitogen-activated protein kinase kinase kinase 1)
- MBL1P (mannose binding lectin 1, pseudogene)
- MEP1B (meprin A subunit beta)
- MTA2 (metastasis associated 1 family member 2)
- MTSS2 (MTSS I-BAR domain containing 2)
- MXD3 (MAX dimerization protein 3)
- NAG18
- NCALD (neurocalcin delta)
- NCS1 (neuronal calcium sensor 1)
- NDE1 (nudE neurodevelopment protein 1)
- NEUROD4 (neuronal differentiation 4)
- PADI2 (peptidyl arginine deiminase 2)
- PDE12 (phosphodiesterase 12)
- PDE6C (phosphodiesterase 6C)
- PGGHG (protein-glucosylgalactosylhydroxylysine glucosidase)
- PHC1 (polyhomeotic homolog 1)
- PIPOX (pipecolic acid and sarcosine oxidase)
- PKD2L2 (polycystin 2 like 2, transient receptor potential cation channel)
- PLA2G1B (phospholipase A2 group IB)
- PODXL2 (podocalyxin like 2)
- POLL (DNA polymerase lambda)
- POM121 (POM121 transmembrane nucleoporin)
- PPDPF (pancreatic progenitor cell differentiation and proliferation factor)
- PRSS12 (serine protease 12)
- PRSS53 (serine protease 53)
- PTCD1 (pentatricopeptide repeat domain 1)
- RAB13 (RAB13, member RAS oncogene family)
- RCAN3 (regulator of calcineurin 3)
- RNASEL (ribonuclease L)
- RTL8A (retrotransposon Gag like 8A)
- SCGB2A2 (secretoglobin family 2A member 2)
- SCN10A (sodium voltage-gated channel alpha subunit 10)
- SLC12A5 (solute carrier family 12 member 5)
- SLC6A20 (solute carrier family 6 member 20)
- SLC7A9 (solute carrier family 7 member 9)
- SMARCD3 (SWI/SNF related BAF chromatin remodeling complex subunit D3)
- SPAG4 (sperm associated antigen 4)
- SPINK2 (serine peptidase inhibitor Kazal type 2)
- SPTLC3 (serine palmitoyltransferase long chain base subunit 3)
- STARD13 (StAR related lipid transfer domain containing 13)
- STBD1 (starch binding domain 1)
- TAF15 (TATA-box binding protein associated factor 15)
- TBL1Y (transducin beta like 1 Y-linked)
- TMC5 (transmembrane channel like 5)
- TUBB2A (tubulin beta 2A class IIa)
- TWSG1 (twisted gastrulation BMP signaling modulator 1)
- UNC119 (unc-119 lipid binding chaperone)
- VNN2 (vanin 2)
- ZBTB25 (zinc finger and BTB domain containing 25)
- ZNF493 (zinc finger protein 493)
- ZNF528 (zinc finger protein 528)
